Organism: Homo sapiens
Source: Harmonizome dataset NIBR DRUG-seq U2OS MoA Box Gene Expression Profiles
Set type: drug perturbation
Association: gene-drug perturbation associations by differential expression of gene following drug perturbation
Measurement: gene expression by RNA-seq

Increased expression (1):
PPDPF

Decreased expression (3):
- NKX2-5 (NK2 homeobox 5)
- NFKBIA (NFKB inhibitor alpha)
- RBPJ (recombination signal binding protein for immunoglobulin kappa J region)

Set: AC-24-QG69_1uM
Dose=1uM, Myricetin, Cytochrome P450 CYP3A4 Inhibitors;Androgen Receptor Ligands;Antioxidants targeting AR, CYP3A4 (Novartis, 5281672)
Link: https://pubchem.ncbi.nlm.nih.gov/compound/5281672
